Organism: Rattus norvegicus
Source: Enrichr library DrugMatrix
Set type: genes differentially expressed in rat or human cells and tissues after a compound
Resource: https://ntp.niehs.nih.gov/drugmatrix/

Up-regulated or higher (294):
A2m, Abcc2, Acadl, Acy1, Adh1c, Adh4, Adi1, Agt, Ahcy, Aifm1, Ak3, Akr1c14, Akr7a3, Alb, Aldh3a2, Ankrd46, Aox1, Apoe, Asgr1, Atp5mc1, Atp5po, Babam2, Bag3, Bkgd, Bola1,
Bri3, Bsg, Btf3, C13h1orf115, C18h18orf32, C1qa, C1qc, C4bpb, C5l1, C9, Cand1, Ccl6, Cd302, Cdipt, Cdo1, Cdv3l1, Cfap20, Cib2, Cldn3, Cnn3, Comt, Cops4, Cops9, Coq3, Cox5a,
Cp, Cpn1, Cpt1a, Cpt2, Csad, Cstb, Cxcl1, Cyp1a2, Cyp2c11, Cyp2c22, Cyp2c6, Cyp2e1, Cyp3a18, Cyp7a1, Decr1, Degs1, Dgat2, Dnpep, Dpp4, Dpys, Dsp, Dus1l, Dusp11, Ece1, Eci3,
Eef2, Eif4a1, Eif5, Emc10, Emc3, Ephx1, Erlin1, Exosc5, Fah, Fahd2a, Fcgrt, Fgf9, Fh, Fmo3, Fmo5, Ftcd, Furin, Gadd45a, Gc, Gcgr, Gclm, Gjb1, Glod5, Gls2, Glul,
Glyatl2, Gne, Gnpnat1, Grpel1, Gsta2, Gstm1, Gstt3, Gys2, Hacl1, Hadh, Hadhb, Havcr1, Hdip1, Herpud1, Hmox1, Hnrnpm, Hprt1, Hrg, Hsd17b2, HSD3B, Hspa8, Hspe1, Ifrd2, Il6r, Isca2,
Itih4, Ivns1abp, Jade1, Jagn1, Junb, Kdelr2, Klf15, Klf9, Pnp, Klkb1, Lcat, LOC100125365, Lrp11, Lrpprc, Lurap1l, Macrod1, Manf, Map2k5, Masp2, Mat1a, Mbl1, Mdh2, Mfsd2a, Mgat4b, Mpc1,
Mpp1, Mrfap1, Mrpl32, Mrps33, Msrb1, Mtss1, Ndufa10l1, Ndufa5, Nedd4, Net1, Nherf1, Nipsnap1, Nipsnap3a, Nme2, Nomo1, Nop53, Npm1, Nptxr, Nr1i2, Nudt7, Orm1, Os9, Pabir1, Pacc1, Pacsin2,
Park7, Pbld1, Pccb, Pck1, Pde4b, Pemt, Pfkfb1, Pgrmc1, Pigu, Pitpnb, Plcg1, Plg, Pmpca, Pnpla2, Pon2, Popdc2, Ppa1, Prelid1, Psmb7, Psme1, Pxmp4, Pyroxd2, Rab11a, Rab17, Rab29,
Rab5if, Rbis, Rbp1, Reep6, Retreg1, Retsat, RGD1564906, Rnase4, Rnf130, Rnf139, Rnps1, Rpl10, Rps10, Rps17, Rps6, Rpsa, Sar1b, Scp2, Sdc2, Sdcbp, Sds, Sec23b, Selenbp1, Selenof, Sephs2,
Serp1, Serpina10, Serpina3c, Serpina3n, Serping1, Slc22a18, Slc25a10, Slc27a2, Slc2a2, Slc37a4, Slc38a2, Slc38a4, Slc40a1, Slc6a13, Slco2b1, Slpi, Smim14, Snw1, Sod1, Sorbs1, Spp2, Srd5a1, Srm, Srsf11, Stap2,
Stat3, Stmn1, Sult1a1, SULT1C1, Sult2a1, Swi5, Tacr1, Tagln2, Tarbp2, Tcp1, Timm10, Tm4sf4, Tm9sf2, Tmbim6, Tmem14c, Tmem150a, Tmem205, Tmem223, Tmem248, Tmem256, Tnfsf12, Tns1, Tp53i13, Tpcn1, Trappc13,
Tspan12, Txn1, Txndc12, Ubl3, Ugdh, Ugp2, UGT1A6, Ugt2b15, Upb1, Urah, Vdac2, Vkorc1, Vps29, Vtn, Wbp1l, Wbp2, Wdr12, Wfdc2, Yrdc

Down-regulated or lower (306):
Nfe2l2, Cyp2a2, Psmd5, Kank1, Eif4g2, Arl8b, Sc5d, Acaa2, Hibadh, Copz1, Id3, Pet100, Ang, Rab38, Dhtkd1, Chka, Cd74, Psmg1, Micos10, Tmem135, Myh9, Carhsp1, F10, Psmb4, Serpind1,
Proc, RGD1565889, Mgat3, Ntmt1, Ephx2, Itih3, LOC120101643, Hmgcs1, Gucy1b2, Hspa5, Crot, Faap24, Pigr, Fth1, Fasn, G0s2, Nlgn2, Rcbtb2, Znrf1, Smagp, Rrp7a, Atp5mc2, Nqo1, Atp5f1a, Psma1,
Uso1, Crem, Creg1, Gbe1, Id2, Tmem97, Kynu, Lypla1, Aldh6a1, Ldha, RT1-Da, Pkdcc, Ppm1a, RGD1561181, Ttc1, Kansl1l, Tln2, Snrnp25, Ppcs, Bckdhb, Sdf2l1, Ppp4r1, Ndufs6, C10h5orf15, Me1,
Ier2, Cd14, Ddhd1, Acta2, Cdh17, Cyp51, Napa, Hsbp1, Fabp7, Lypla2, Olr59, Banf1, Nrep, Stx18, Tsku, Apoa1, Slc19a2, Fyttd1, Pmvk, St3gal6, Btbd2, Pgrmc2, Cul3, LOC302085, Lrp1,
Pdk1, Btg2, Baat, Psma6, Insyn1, Atp5mc3, Hp, Tram1, Acsl3, Ndufb8, Ankrd13c, Ndufv2, Stac3, Cth, Gck, Kctd6, Sub1, Rpl39, Cdc50a, Msmo1, Cpb2, Dnaaf9, Nr1h4, Hal, Hao2,
Tmed9, Oaf, Sparc, Lhpp, Katnbl1, Spcs3, Pdia4, RGD1309362, Apoa2, Echdc1, Pxmp2, Rnls, Echs1, Tubb4b, Hsd17b10, Mrps30, Ran, Arhgef19, Gldc, Atp5pb, Akap4, Ddc, Tst, G6pc1, Idi1,
Sec11a, Dohh, Cox14, Pgap6, Mgst1, Tpsb2, Acsl4, Rpl10a, Mst1, Rnf8, Ndufs7, Rps5, Helz2, Gckr, Tat, Rnf19a, Gdi2, CES5, H1f0, Arap1, Prodh2, Rps8, Gk, Haao, Acsl1,
Uqcrc2, Psmb3, Sccpdh, Use1, Ca3, Slc66a2, Sorbs2, Pecr, Uqcrh, Avpr1a, Commd10, Phb2, Col18a1, Tmem254, Hmgcr, Tmcc2, Selenow, Sigmar1, Mvd, Adipor2, Sec22b, Cmbl, Smad5, Trap1, Trpm7,
RGD1565157, Mrpl15, Cnot10, Selenop, Mal2, Rps19, Psmd13, Icam1, Fetub, Pdia3, Dpyd, Nars2, Apoa5, Eef1b2, Clpx, Etfb, Tpt1, Acly, Ldhal1, Tgoln2, Mif, Anp32a, Azgp1, Apoc1, Yipf5,
Depp1, Nit1, Cxxc5, Sert1, Ndufa3, Hmga2, Ghdc, Dram2, Cd1d1, Cavin3, Hsd17b6, Apcs, Acss2, Psmc1, Bmal1, Abcb11, Ppp1r3c, Sft2d1, Pfdn5, Kat2b, Dnase1l3, Atosa, Pnrc1, Rnaset2, Ccdc47,
Pklr, Serf2, Amfr, Hypk, Npc2, Abi1, Phlda3, Dnajc9, Psma4, Osgin1, Ebp, Fermt2, Tpd52l2, Ube2z, Ssna1, Fbxo9, Psmd11, Serpina3m, Zfp36l1, Cpeb4, Ei24, Mtarc1, Plpp3, Tbce, Tent2,
Prph, Pah, Marchf6, Nsdhl, Agpat2, Fads1, Csde1, Asic3, Pon1, Psma5, LOC685548, Secisbp2l, Slc16a1, Atp5f1d, Shmt2, Pttg1ip, Gabarap, Lamp2, Ilk, Fabp1, Kcna2, Litaf, Hnrnpa1, Dnajc3, Ces1c,
Rarres2, Insig2, Tmed10, Mtch2, Rps11, Cd8b

Gene list: Butenafine-150 mg/kg in Corn Oil-Rat-Liver-1d
